Organism: Mus musculus
Source: Enrichr library RummaGEO DrugPerturbations 2025
Set type: genes differentially expressed after treatment with a drug or compound
Resource: https://rummageo.com/

Up-regulated or higher (25):
- Cyb5a (cytochrome b5 type A (microsomal))
- Foxa1 (forkhead box A1)
- Hycc2 (hyccin PI4KA lipid kinase complex subunit 2)
- Spcs2 (signal peptidase complex subunit 2 homolog (S. cerevisiae))
- Mctp2 (multiple C2 domains, transmembrane 2)
- Por (cytochrome p450 oxidoreductase)
- Pdp2 (pyruvate dehydrogenase phosphatase catalytic subunit 2)
- Lman1 (lectin, mannose-binding, 1)
- Pgrmc1 (progesterone receptor membrane component 1)
- Pgk1 (phosphoglycerate kinase 1)
- Yipf6 (Yip1 domain family, member 6)
- Rgs3 (regulator of G-protein signaling 3)
- Tsku (tsukushi, small leucine rich proteoglycan)
- Thrsp (thyroid hormone responsive)
- Mal2 (mal, T cell differentiation protein 2)
- Mttp (microsomal triglyceride transfer protein)
- Pdia3 (protein disulfide isomerase associated 3)
- Taf1d (TATA-box binding protein associated factor, RNA polymerase I, D)
- Pygl (liver glycogen phosphorylase)
- Zfp768 (zinc finger protein 768)
- Elovl1 (ELOVL fatty acid elongase 1)
- Neurod2 (neurogenic differentiation 2)
- Tmed7 (transmembrane p24 trafficking protein 7)
- Acer3 (alkaline ceramidase 3)
- Abcc2 (ATP-binding cassette, sub-family C member 2)

Down-regulated or lower (13):
- Wdr45 (WD repeat domain 45)
- Aopep (aminopeptidase O)
- Sema4a (sema domain, immunoglobulin domain (Ig), transmembrane domain (TM) and short cytoplasmic domain, (semaphorin) 4A)
- Lin28b (lin-28 homolog B)
- Crot (carnitine O-octanoyltransferase)
- Cables1 (CDK5 and Abl enzyme substrate 1)
- Dnai1 (dynein axonemal intermediate chain 1)
- Arhgap29 (Rho GTPase activating protein 29)
- Trafd1 (TRAF type zinc finger domain containing 1)
- Hgfac (hepatocyte growth factor activator)
- Il18 (interleukin 18)
- Tmem94 (transmembrane protein 94)
- Fgfr4 (fibroblast growth factor receptor 4)

Gene list: GSE95685 6 V 5 TCPOBOP MOUSE
Study: GSE95685
